CPC002 VCAP 6H-cilostamide-10.0
Homo sapiens, Enrichr library LINCS L1000 Chem Pert

Set type: genes differentially expressed after treatment with a drug or compound
Resource: https://clue.io/

Up-regulated or higher (26):
ADAR ADRA1A BMP7 C5 CDV3 EIF4E GAPDH IL16 ITCH MBNL1 NEMP1 NFKBIB NQO2 OTOF PLSCR2 PLXDC1 PPID PPP2R5D RFPL2 RNASEH2A SLC29A1 SLC30A10 SNAPC3 SPPL2B SQLE
TM4SF1

Down-regulated or lower (39):
ZZEF1, ACADL, RAB3GAP1, HIGD1A, ZP2, HLA-DRA, EEF1G, ZPBP, RAP1GAP, APEH, COX5B, BIRC5, ADAMTS7, RAB31, ATP2C1, RBM6, AKR1C1, CXXC1, HDLBP, HGFAC, ZZZ3, CASP10, BCAN, COBLL1, ANXA11,
DIAPH2-AS1, PSMC6, ZNF839, B9D2, LYRM1, ARHGAP35, CENPC, DPYD, HNRNPH2, GP2, BLCAP, CDK2, ASMT, TPD52L2
